# ifenprodil-2372

Organism: Homo sapiens
Source: Harmonizome dataset CMAP Signatures of Differentially Expressed Genes for Small Molecules
Set type: small molecule perturbation
Association: gene-small molecule associations by differential expression of gene following small molecule perturbation
Measurement: gene expression by microarray

Increased expression (98):
LTBP3, KMT2A, COLQ, SELPLG, FOXD2, CCRL2, SEMA4F, CD58, UROD, PBXIP1, KDM4B, SLC20A2, CAMSAP1, ZNF749, PCK1, MBP, NMT2, KIF13B, GNG4, JRK, H2BC15, PRY, KLHL35, TBC1D17, NUMA1,
RRAS, MDM2, EMC3, PPP1R13L, CTLA4, MICALL1, GIPR, H3C2, PYGB, KIF1C, SLC10A1, DOP1A, HMOX2, GAREM1, MINK1, ABCA7, SUSD6, ZNF75D, COL3A1, HIC2, HOMER3, SLC48A1, CREM, LOC257152, LAMP1,
CLDN17, ZNF500, PROC, PPP2R3B, PARVB, TFAP2A, ZNF695, DCAF4, PHC1, BORCS6, CCL16, KIF25, RBBP4, STAT2, SLC35F6, STK11, EDN2, ELSPBP1, TUBB1, COL15A1, MXD4, KLK6, TAF1, IQCC, FLJ42627,
PDLIM5, ZBTB38, ETV7, B4GALT4, MMP25, NR4A1, HCFC1, TAPBP, EYA3, XYLB, TULP3, EVI5, LZTS3, DSG1, MBNL2, GRIN1, JHY, RANBP1, PLCD1, CLMN, GPR3, ALDH3B1, OBSL1

Decreased expression (100):
- ANKFY1 (ankyrin repeat and FYVE domain containing 1)
- MUL1 (mitochondrial E3 ubiquitin protein ligase 1)
- OR7E47P (olfactory receptor family 7 subfamily E member 47 pseudogene)
- BCORL1 (BCL6 corepressor like 1)
- ERCC4 (ERCC excision repair 4, endonuclease catalytic subunit)
- CCDC71 (coiled-coil domain containing 71)
- MTA2 (metastasis associated 1 family member 2)
- RNFT1 (ring finger protein, transmembrane 1)
- NT5C (5', 3'-nucleotidase, cytosolic)
- INF2 (inverted formin 2)
- CD320 (CD320 molecule)
- MEGF8 (multiple EGF like domains 8)
- DDX60 (DExD/H-box helicase 60)
- GRIP2 (glutamate receptor interacting protein 2)
- ADAM15 (ADAM metallopeptidase domain 15)
- JUNB (JunB proto-oncogene, AP-1 transcription factor subunit)
- NT5DC3 (5'-nucleotidase domain containing 3)
- ZNF428 (zinc finger protein 428)
- KMT5A (lysine methyltransferase 5A)
- ANO10 (anoctamin 10)
- CD1D (CD1d molecule)
- NEAT1 (nuclear paraspeckle assembly transcript 1)
- RAB3A (RAB3A, member RAS oncogene family)
- CA11 (carbonic anhydrase 11 (inactive))
- NOL10 (nucleolar protein 10)
- ZNF276 (zinc finger protein 276)
- STK16 (serine/threonine kinase 16)
- NPM3 (nucleophosmin/nucleoplasmin 3)
- GSTA4 (glutathione S-transferase alpha 4)
- ZKSCAN3 (zinc finger with KRAB and SCAN domains 3)
- NOCT (nocturnin)
- ECI2 (enoyl-CoA delta isomerase 2)
- CPTP (ceramide-1-phosphate transfer protein)
- ZNF552 (zinc finger protein 552)
- FAM163A (family with sequence similarity 163 member A)
- ZNF32 (zinc finger protein 32)
- CLEC16A (C-type lectin domain containing 16A)
- NPFFR1 (neuropeptide FF receptor 1)
- LRFN4 (leucine rich repeat and fibronectin type III domain containing 4)
- MINAR1 (membrane integral NOTCH2 associated receptor 1)
- ZNF134 (zinc finger protein 134)
- TMEM53 (transmembrane protein 53)
- RNF126P1 (ring finger protein 126 pseudogene 1)
- BSCL2 (BSCL2 lipid droplet biogenesis associated, seipin)
- LRP2 (LDL receptor related protein 2)
- SNRPN (small nuclear ribonucleoprotein polypeptide N)
- METTL8 (methyltransferase 8, tRNA N3-cytidine)
- CDA (cytidine deaminase)
- GMPPA (GDP-mannose pyrophosphorylase A)
- TTC23 (tetratricopeptide repeat domain 23)
- ELAC1 (elaC ribonuclease Z 1)
- NUS1P3 (NUS1 pseudogene 3)
- SLC2A9 (solute carrier family 2 member 9)
- CAPN5 (calpain 5)
- RAC3 (Rac family small GTPase 3)
- DGCR11 (DiGeorge syndrome critical region gene 11)
- KLK5 (kallikrein related peptidase 5)
- SLC7A7 (solute carrier family 7 member 7)
- SPATA2L (spermatogenesis associated 2 like)
- SLC22A14 (solute carrier family 22 member 14)
- HIVEP3 (HIVEP zinc finger 3)
- MYNN (myoneurin)
- CCDC85C (coiled-coil domain containing 85C)
- BHLHE41 (basic helix-loop-helix family member e41)
- BACE1 (beta-secretase 1)
- YY2 (YY2 transcription factor)
- TAF15 (TATA-box binding protein associated factor 15)
- ZNF253 (zinc finger protein 253)
- WNT10B (Wnt family member 10B)
- FAM184A (family with sequence similarity 184 member A)
- SLC22A5 (solute carrier family 22 member 5)
- POM121 (POM121 transmembrane nucleoporin)
- AVPI1 (arginine vasopressin induced 1)
- GTF2I (general transcription factor IIi)
- SNAPC2 (small nuclear RNA activating complex polypeptide 2)
- MAP6D1 (MAP6 domain containing 1)
- RNF146 (ring finger protein 146)
- NDST2 (N-deacetylase and N-sulfotransferase 2)
- TGFBRAP1 (transforming growth factor beta receptor associated protein 1)
- GAMT (guanidinoacetate N-methyltransferase)
- THEM6 (thioesterase superfamily member 6)
- SCPEP1 (serine carboxypeptidase 1)
- H1-2 (H1.2 linker histone, cluster member)
- ALDH1B1 (aldehyde dehydrogenase 1 family member B1)
- TIMM50 (translocase of inner mitochondrial membrane 50)
- ALS2CL (ALS2 C-terminal like)
- GABPA (GA binding protein transcription factor subunit alpha)
- IKZF5 (IKAROS family zinc finger 5)
- LTBP2 (latent transforming growth factor beta binding protein 2)
- PRKG2 (protein kinase cGMP-dependent 2)
- DOLK (dolichol kinase)
- PAFAH1B2 (platelet activating factor acetylhydrolase 1b catalytic subunit 2)
- ATP8B2 (ATPase phospholipid transporting 8B2)
- SULT1B1 (sulfotransferase family 1B member 1)
- PGM3 (phosphoglucomutase 3)
- LAX1 (lymphocyte transmembrane adaptor 1)
- ZNF816 (zinc finger protein 816)
- KIF1B (kinesin family member 1B)
- KIAA0753 (KIAA0753)
- GATC (glutamyl-tRNA amidotransferase subunit C)
